Set: meclozine-5244
Species: Homo sapiens
Database: Harmonizome dataset CMAP Signatures of Differentially Expressed Genes for Small Molecules
Set type: small molecule perturbation
Association: gene-small molecule associations by differential expression of gene following small molecule perturbation
Measurement: gene expression by microarray

Increased expression (97):
- CLGN (calmegin)
- IRS2 (insulin receptor substrate 2)
- PPP1R2C (PPP1R2 family member C)
- ZSCAN18 (zinc finger and SCAN domain containing 18)
- PNMA8A (PNMA family member 8A)
- MOBP (myelin associated oligodendrocyte basic protein)
- MUC3B (mucin 3B, cell surface associated)
- ARID3B (AT-rich interaction domain 3B)
- GM2A (ganglioside GM2 activator)
- CD6 (CD6 molecule)
- SDC3 (syndecan 3)
- KMO (kynurenine 3-monooxygenase)
- NPY (neuropeptide Y)
- IHH (Indian hedgehog signaling molecule)
- LOXL3 (lysyl oxidase like 3)
- CFHR2 (complement factor H related 2)
- RAB3GAP2 (RAB3 GTPase activating non-catalytic protein subunit 2)
- C22orf46P (chromosome 22 open reading frame 46, pseudogene)
- VEGFA (vascular endothelial growth factor A)
- PCDH9 (protocadherin 9)
- TMCC2 (transmembrane and coiled-coil domain family 2)
- C10orf95 (chromosome 10 open reading frame 95)
- INHBE (inhibin subunit beta E)
- ZXDB (zinc finger X-linked duplicated B)
- SH3TC1 (SH3 domain and tetratricopeptide repeats 1)
- CD101 (CD101 molecule)
- EEF2KMT (eukaryotic elongation factor 2 lysine methyltransferase)
- CLEC4M (C-type lectin domain family 4 member M)
- LARP7 (La ribonucleoprotein 7, transcriptional regulator)
- TREX1 (three prime repair exonuclease 1)
- GNAO1 (G protein subunit alpha o1)
- PRB1 (proline rich protein BstNI subfamily 1)
- CYP2C9 (cytochrome P450 family 2 subfamily C member 9)
- RUNDC3B (RUN domain containing 3B)
- DHX34 (DExH-box helicase 34)
- MARK2 (microtubule affinity regulating kinase 2)
- SLC5A5 (solute carrier family 5 member 5)
- BCAM (basal cell adhesion molecule (Lutheran blood group))
- PLK3 (polo like kinase 3)
- GRIK1 (glutamate ionotropic receptor kainate type subunit 1)
- PCDH11Y (protocadherin 11 Y-linked)
- UNC119 (unc-119 lipid binding chaperone)
- KHDRBS2 (KH RNA binding domain containing, signal transduction associated 2)
- CSNK1G1 (casein kinase 1 gamma 1)
- STS (steroid sulfatase)
- ATF3 (activating transcription factor 3)
- TBCD (tubulin folding cofactor D)
- NTRK2 (neurotrophic receptor tyrosine kinase 2)
- DDIT4 (DNA damage inducible transcript 4)
- SERPINI1 (serpin family I member 1)
- ANGPT4 (angiopoietin 4)
- SLC7A11 (solute carrier family 7 member 11)
- KRT16 (keratin 16)
- GNA14 (G protein subunit alpha 14)
- DDIT3 (DNA damage inducible transcript 3)
- PPFIBP2 (PPFIB scaffold protein 2)
- FUT3 (fucosyltransferase 3 (Lewis blood group))
- GJA4 (gap junction protein alpha 4)
- ASNS (asparagine synthetase (glutamine-hydrolyzing))
- LPL (lipoprotein lipase)
- AMACR (alpha-methylacyl-CoA racemase)
- PRPH2 (peripherin 2)
- GPR137 (G protein-coupled receptor 137)
- SYNE3 (spectrin repeat containing nuclear envelope family member 3)
- CTNS (cystinosin, lysosomal cystine transporter)
- STAT2 (signal transducer and activator of transcription 2)
- SERPINF2 (serpin family F member 2)
- KCNN1 (potassium calcium-activated channel subfamily N member 1)
- RUNX1 (RUNX family transcription factor 1)
- SLC2A3 (solute carrier family 2 member 3)
- PLCD1 (phospholipase C delta 1)
- IRAK3 (interleukin 1 receptor associated kinase 3)
- CHAC1 (ChaC glutathione specific gamma-glutamylcyclotransferase 1)
- BGN (biglycan)
- RPL35A (ribosomal protein L35a)
- PCK2 (phosphoenolpyruvate carboxykinase 2, mitochondrial)
- PIK3IP1 (phosphoinositide-3-kinase interacting protein 1)
- TRPC4 (transient receptor potential cation channel subfamily C member 4)
- CDHR2 (cadherin related family member 2)
- EPN1 (epsin 1)
- HCN4 (hyperpolarization activated cyclic nucleotide gated potassium channel 4)
- TM4SF20 (transmembrane 4 L six family member 20)
- TSC22D3 (TSC22 domain family member 3)
- FBXO41 (F-box protein 41)
- DOK5 (docking protein 5)
- NUPR1 (nuclear protein 1, transcriptional regulator)
- TBC1D22A (TBC1 domain family member 22A)
- DIAPH2-AS1 (DIAPH2 antisense RNA 1)
- MAP2K5 (mitogen-activated protein kinase kinase 5)
- MYOZ1 (myozenin 1)
- CACNB1 (calcium voltage-gated channel auxiliary subunit beta 1)
- NFKBIB (NFKB inhibitor beta)
- KLHL3 (kelch like family member 3)
- TRIM38 (tripartite motif containing 38)
- COL21A1 (collagen type XXI alpha 1 chain)
- ATM (ATM serine/threonine kinase)
- UBE2H (ubiquitin conjugating enzyme E2 H)

Decreased expression (99):
ABCB9 ADCY7 ADGRE5 ALOX12P2 ARHGEF17 ARMC6 ATP6V1G2 ATP8B2 BCL9 CAMK4 CAPN15 CBL CBX8 CEMIP CEP85 CHRM3 CLUHP3 DDX54 DNAH17 DVL1 DYRK3 EFNA3 ERMAP FBXL6 FBXO31
FIG4 FOSL1 FRMD1 FURIN GABRB2 GALNT12 GNG3 GNL1 GPX2 GRB7 HDAC11 HNRNPA3P1 HOXC10 HOXC8 HPS6 IFI27 IL4R INPP1 IRF2BP1 IRF9 KIAA0319L KLC2 KREMEN2 KRI1 LINC00597
LMNB1 LY6G6C MEFV MPP3 MRNIP MTA2 MUC3A MVP MYO1E NALF2 NCALD NOS1AP NPIPB3 NXPH4 OR12D2 PGBD5 PIM1 PIPOX PODXL2 POLR1F POMT2 PRSS53 PTPN9 RAB30 RAB3A
RASSF2 RFPL3 RPGRIP1L RTL10 S100A7 SCGB2A2 SLC12A9 SLC38A12 SLC39A7 SLC9A5 STRA6 TNFSF9 TRPM4 TSPAN5 TUBA3C VASH1 VPS9D1 XYLT1 XYLT2 YBX2 ZFHX4 ZMYM3 ZNF574 ZNF747
